# LJP006 HS578T 24H-NVP-TAE684-10

Organism: Homo sapiens
Source: Enrichr library LINCS L1000 Chem Pert
Set type: genes differentially expressed after treatment with a drug or compound
Resource: https://clue.io/

Up-regulated or higher (94):
- ABCC4 (ATP binding cassette subfamily C member 4 (PEL blood group))
- ADA (adenosine deaminase)
- AQP1 (aquaporin 1 (Colton blood group))
- ARG2 (arginase 2)
- ASPN (asporin)
- ASRGL1 (asparaginase and isoaspartyl peptidase 1)
- ASS1 (argininosuccinate synthase 1)
- BCL11A (BCL11 transcription factor A)
- CCL18 (C-C motif chemokine ligand 18)
- CCNG2 (cyclin G2)
- CD1E (CD1e molecule)
- CD9 (CD9 molecule)
- CDC25B (cell division cycle 25B)
- CES2 (carboxylesterase 2)
- CFB (complement factor B)
- COBLL1 (cordon-bleu WH2 repeat protein like 1)
- CPVL (carboxypeptidase vitellogenic like)
- CRABP1 (cellular retinoic acid binding protein 1)
- CRIP1 (cysteine rich protein 1)
- CTSV (cathepsin V)
- CXADR (CXADR cell adhesion molecule)
- DENND1B (DENN domain containing 1B)
- DIAPH2 (diaphanous related formin 2)
- DOK4 (docking protein 4)
- DPP4 (dipeptidyl peptidase 4)
- DUSP4 (dual specificity phosphatase 4)
- EGFL6 (EGF like domain multiple 6)
- ERBB4 (erb-b2 receptor tyrosine kinase 4)
- F13A1 (coagulation factor XIII A chain)
- FGFR2 (fibroblast growth factor receptor 2)
- FOLR1 (folate receptor alpha)
- FZD5 (frizzled class receptor 5)
- GAGE3
- GNAI1 (G protein subunit alpha i1)
- GPNMB (glycoprotein nmb)
- H2AC6 (H2A clustered histone 6)
- H2BC12 (H2B clustered histone 12)
- H2BC12L (H2B clustered histone 12 like)
- H2BC5 (H2B clustered histone 5)
- HMGCR (3-hydroxy-3-methylglutaryl-CoA reductase)
- INSIG1 (insulin induced gene 1)
- ITM2C (integral membrane protein 2C)
- JUP (junction plakoglobin)
- LAMP3 (lysosome associated membrane protein 3)
- LDLR (low density lipoprotein receptor)
- LMO3 (LIM domain only 3)
- LPAR6 (lysophosphatidic acid receptor 6)
- MAPKAPK3 (MAPK activated protein kinase 3)
- MDK (midkine)
- MEIS1 (Meis homeobox 1)
- MEIS2 (Meis homeobox 2)
- MFAP5 (microfibril associated protein 5)
- MSMO1 (methylsterol monooxygenase 1)
- MUC16 (mucin 16, cell surface associated)
- MXRA5 (matrix remodeling associated 5)
- NDRG1 (N-myc downstream regulated 1)
- NINL (ninein like)
- NUPR1 (nuclear protein 1, transcriptional regulator)
- PGGHG (protein-glucosylgalactosylhydroxylysine glucosidase)
- PIK3R3 (phosphoinositide-3-kinase regulatory subunit 3)
- PLCB1 (phospholipase C beta 1)
- QPRT (quinolinate phosphoribosyltransferase)
- RARRES2 (retinoic acid receptor responder 2)
- RBP1 (retinol binding protein 1)
- RFX5 (regulatory factor X5)
- RGCC (regulator of cell cycle)
- ROBO1 (roundabout guidance receptor 1)
- RRAGD (Ras related GTP binding D)
- S100A8 (S100 calcium binding protein A8)
- SCD (stearoyl-CoA desaturase)
- SEPTIN6 (septin 6)
- SERPINF1 (serpin family F member 1)
- SLC34A2 (solute carrier family 34 member 2)
- SLC39A8 (solute carrier family 39 member 8)
- SLC47A1 (solute carrier family 47 member 1)
- SLC6A8 (solute carrier family 6 member 8)
- SPON1 (spondin 1)
- SQLE (squalene epoxidase)
- SULT1A1 (sulfotransferase family 1A member 1)
- TMEM97 (transmembrane protein 97)
- TRIB3 (tribbles pseudokinase 3)
- TRIM2 (tripartite motif containing 2)
- TRPS1 (transcriptional repressor GATA binding 1)
- TSC22D3 (TSC22 domain family member 3)
- TSPAN7 (tetraspanin 7)
- TYROBP (transmembrane immune signaling adaptor TYROBP)
- VAT1 (vesicle amine transport 1)
- VAV3 (vav guanine nucleotide exchange factor 3)
- XIST (X inactive specific transcript)
- YPEL5 (yippee like 5)
- ZDHHC11 (zDHHC palmitoyltransferase 11)
- ZNF292 (zinc finger protein 292)
- ZNF331 (zinc finger protein 331)
- ZNF467 (zinc finger protein 467)

Down-regulated or lower (89):
COL4A2 BLMH ASPH ALDH1A3 DKK1 IGF1R FBN1 CDC42 RGS4 RFTN1 TM4SF1 SNAP25 CXCL12 GBP1 RFC2 CDH2 TGFBI NEFL TIMP3 IGFBP3 YWHAE FUT8 TCN1 SMURF2 TNFRSF12A
EIF5A GNG12 PRSS23 AXL THBS1 TPM1 KDM5D MET MYOF TFF3 PLAUR STX1A LAMB1 TUBB2A SPARC WNT5A GLIPR1 JUN TFF1 NAV3 DUT UAP1 CRIM1 FHL2 EIF1AY
CIRBP PFAS GGH IER3 ATP1B1 SNRPE PCCB FOSL1 ITGB5 STAT1 TGFBR2 S100A7 TSC22D2 PEX11A MYO10 INHBA PLOD2 SPOCK1 PHLDA2 ALCAM CEMIP2 IGKC S100P DLC1 LGALS3BP
F3 DDX3Y PLAT MARCKS FOLR1 CCN2 MYCBP SERPINE1 BASP1 MAFF PHLDA1 COL5A1 CCN1 ACTN1
